Organism: Homo sapiens
Source: Harmonizome dataset Tahoe Therapeutics Tahoe 100M Perturbation Atlas
Set type: drug perturbation
Association: gene-drug perturbation associations by differential expression of gene following drug perturbation
Measurement: gene expression by RNA-seq

Increased expression (100):
- GRB10 (growth factor receptor bound protein 10)
- SAMD4A (sterile alpha motif domain containing 4A)
- FNDC3B (fibronectin type III domain containing 3B)
- LIMCH1 (LIM and calponin homology domains 1)
- LPP (LIM domain containing preferred translocation partner in lipoma)
- IGFBP3 (insulin like growth factor binding protein 3)
- AHNAK (AHNAK nucleoprotein)
- EFNA5 (ephrin A5)
- ABCA1 (ATP binding cassette subfamily A member 1)
- PTK2 (protein tyrosine kinase 2)
- EXT1 (exostosin glycosyltransferase 1)
- MSI2 (musashi RNA binding protein 2)
- TRIO (trio Rho guanine nucleotide exchange factor)
- CCND1 (cyclin D1)
- GNPDA1 (glucosamine-6-phosphate deaminase 1)
- MBOAT2 (membrane bound glycerophospholipid O-acyltransferase 2)
- PLEC (plectin)
- MICAL3 (microtubule associated monooxygenase, calponin and LIM domain containing 3)
- VCL (vinculin)
- CD109 (CD109 molecule)
- SEC31A (SEC31 homolog A, COPII component)
- CTBP2 (C-terminal binding protein 2)
- AHNAK2 (AHNAK nucleoprotein 2)
- FNIP1 (folliculin interacting protein 1)
- UBE2E1 (ubiquitin conjugating enzyme E2 E1)
- SH3KBP1 (SH3 domain containing kinase binding protein 1)
- BZW1 (basic leucine zipper and W2 domains 1)
- TM4SF1 (transmembrane 4 L six family member 1)
- OSBPL3 (oxysterol binding protein like 3)
- RAI14 (retinoic acid induced 14)
- ZBTB20 (zinc finger and BTB domain containing 20)
- IRF6 (interferon regulatory factor 6)
- MCU (mitochondrial calcium uniporter)
- ANKRD11 (ankyrin repeat domain 11)
- KCNQ5 (potassium voltage-gated channel subfamily Q member 5)
- SMURF2 (SMAD specific E3 ubiquitin protein ligase 2)
- KDM5B (lysine demethylase 5B)
- STRN3 (striatin 3)
- RERE (arginine-glutamic acid dipeptide repeats)
- ITGA3 (integrin subunit alpha 3)
- DYNC1H1 (dynein cytoplasmic 1 heavy chain 1)
- PLAU (plasminogen activator, urokinase)
- PAG1 (phosphoprotein membrane anchor with glycosphingolipid microdomains 1)
- PDLIM5 (PDZ and LIM domain 5)
- FUT8 (fucosyltransferase 8)
- COPA (coat protein complex I subunit alpha)
- FBXO34 (F-box protein 34)
- KRT8 (keratin 8)
- LMO7 (LIM domain 7)
- MAML2 (mastermind like transcriptional coactivator 2)
- FLNB (filamin B)
- TANC2 (tetratricopeptide repeat, ankyrin repeat and coiled-coil containing 2)
- MX2 (MX dynamin like GTPase 2)
- BLZF1 (basic leucine zipper nuclear factor 1)
- GNB1 (G protein subunit beta 1)
- KMT2C (lysine methyltransferase 2C)
- CERT1 (ceramide transporter 1)
- MACF1 (microtubule actin crosslinking factor 1)
- PIK3C2A (phosphatidylinositol-4-phosphate 3-kinase catalytic subunit type 2 alpha)
- RBPJ (recombination signal binding protein for immunoglobulin kappa J region)
- FBXL2 (F-box and leucine rich repeat protein 2)
- RASAL2 (RAS protein activator like 2)
- AOPEP (aminopeptidase O (putative))
- RNF213 (ring finger protein 213)
- PPARD (peroxisome proliferator activated receptor delta)
- AKAP13 (A-kinase anchoring protein 13)
- MAML3 (mastermind like transcriptional coactivator 3)
- SOX4 (SRY-box transcription factor 4)
- PPP1R15A (protein phosphatase 1 regulatory subunit 15A)
- PARP14 (poly(ADP-ribose) polymerase family member 14)
- TIMP2 (TIMP metallopeptidase inhibitor 2)
- ETV6 (ETS variant transcription factor 6)
- ARHGAP20 (Rho GTPase activating protein 20)
- WARS1 (tryptophanyl-tRNA synthetase 1)
- TNFRSF10B (TNF receptor superfamily member 10b)
- PTPRK (protein tyrosine phosphatase receptor type K)
- LAMB3 (laminin subunit beta 3)
- TTC3 (tetratricopeptide repeat domain 3)
- SLC2A1 (solute carrier family 2 member 1)
- ASH1L (ASH1 like histone lysine methyltransferase)
- TMEM123 (transmembrane protein 123)
- ABL2 (ABL proto-oncogene 2, non-receptor tyrosine kinase)
- KLF7 (KLF transcription factor 7)
- ARHGEF3 (Rho guanine nucleotide exchange factor 3)
- ZSWIM6 (zinc finger SWIM-type containing 6)
- UBAP1 (ubiquitin associated protein 1)
- SIK3 (SIK family kinase 3)
- PICALM (phosphatidylinositol binding clathrin assembly protein)
- IFI16 (interferon gamma inducible protein 16)
- DUSP10 (dual specificity phosphatase 10)
- SEC24D (SEC24 homolog D, COPII component)
- ANKIB1 (ankyrin repeat and IBR domain containing 1)
- UBE2H (ubiquitin conjugating enzyme E2 H)
- H1-0 (H1.0 linker histone)
- RIGI (RNA sensor RIG-I)
- ZC3HAV1 (zinc finger CCCH-type containing, antiviral 1)
- WASF2 (WASP family member 2)
- DYRK1A (dual specificity tyrosine phosphorylation regulated kinase 1A)
- SMURF1 (SMAD specific E3 ubiquitin protein ligase 1)
- ENO2 (enolase 2)

Decreased expression (100):
GAPDH, NDRG1, HSP90B1, POTEF, FTL, S100A6, CTNNB1, NPM1, MT2A, PABPC1, ITGA2, RPS6, GOLGA4, PTMA, HSPA5, RPS2, ATP1B1, ASPH, RPLP2, RPS3, TPT1, EIF1, ELF3, RPL8, ACTG1,
HMGA1, RPL32, ERO1A, RPLP1, NUCKS1, RPS23, RPS8, CALM2, RPL9, RPS19, HSPA8, LAMC2, RPS12, DCBLD2, RPL37A, SLC38A1, RPL7, RPL11, UBC, RPL12, TOP2A, RACK1, HSP90AA1, RPL37, RPS13,
HMGB2, RPL19, BHLHE40, RPL17-C18orf32, NAMPT, RPS29, PRRC2C, FN1, DSTN, RPLP0, TXNRD1, RPL34, MKI67, TMSB10, RPS27A, TMSB4X, RPL23, RPS14, RPL5, RPL28, PAPOLA, TAF1D, RPL15, KTN1, RPS17,
RPL26, RPL30, GPX4, RBM25, AREG, RPS27, CNBP, RPL27A, SERPINB1, HNRNPDL, RPS25, S100A9, RPL38, RPS5, NFKBIA, BRD2, ALCAM, NAP1L1, YBX3, SDC4, GPBP1, EPCAM, NFKBIZ, CCNI, RPL36

Gene list: Sildenafil_NCI-H2347
Sildenafil perturbation in NCI-H2347 cell line (Tahoe Therapeutics)
